Set: EI1
Species: Homo sapiens
Database: Enrichr library LINCS L1000 Chem Pert Consensus Sigs
Set type: genes differentially expressed after treatment with a drug or compound
Resource: https://maayanlab.cloud/sigcom-lincs/#/Download

Up-regulated or higher (247):
ABCC3, ABHD2, ACOT13, ACOX2, ACP6, ACTA2, ADAM12, ADD3, ADO, AGL, AHR, ALDH5A1, AMACR, AMDHD2, AMIGO2, ANXA10, ARL6IP1, ARNT2, ASAP2, ASPM, ASXL2, ATP1A1, AUTS2, BAX, BCAS1,
BCL2A1, BHLHE41, CARHSP1, CBR3, CCL5, CCNB1, CD52, CD58, CD59, CD9, CDC14B, CDH11, CDK14, CEMIP, CHI3L1, CHI3L2, CHN2, CIAO3, CLDN4, CLEC7A, CNTN1, COCH, COG7, COL6A3, COMP,
CPVL, CST1, CST7, CSTA, CSTB, CXCL10, CXCL13, CXCL9, CXCR4, CYP1B1, DAAM1, DACT1, DENND1B, DHRS7, DIPK1A, DMAC2L, DMD, DNM1L, DPYD, DPYSL2, DSP, DYNC1I1, DYNLT3, EFNB2, EGR2,
EHF, EIF1AX, ENC1, ENO2, EPCAM, ETV1, F5, FAM162A, FAP, FBP1, FERMT1, FMOD, FXYD3, GINS1, GNAQ, GOLGA8A, GOLM1, GPNMB, GPX2, GTPBP8, GZMA, HAPLN1, HLA-DPA1, HMGCS2, HNMT,
HOMER1, HOPX, HSPA8, ID3, ID4, IFRD2, IGFBP2, IL17RB, IL20RA, IL2RG, INPP5F, ITGB4, ITGBL1, KCNN4, KLF5, KLK2, KLK3, KRAS, KYNU, LAMC2, LTF, LYPD3, LYZ, MAP3K5, MAP7,
METTL18, MGP, MMP12, MMP7, MMP9, MSMB, MYBL1, MYBPC1, NAP1L3, NDUFA8, NEBL, NFATC3, NKX3-1, NPIPB3, NPY, NRN1, NTRK2, NUAK1, NUDT11, OFD1, PALLD, PAPSS2, PCSK1N, PDAP1, PDGFRA,
PDLIM3, PIN4, PIP5K1B, PKIA, PLA2G7, PLEK2, PLGRKT, PLOD2, PLPP3, PNMA2, POSTN, PPP3CA, PRKD3, PRPF4, PSCA, PSD3, PTGES, PURA, QPCT, RAB29, RABGAP1, RACGAP1, RAD23B, RAP2A, RASGRP1,
RBM34, RGS4, RMI1, RNF128, S100P, SCRG1, SERINC5, SERPINA1, SERPINB5, SH3BGRL, SH3GLB2, SH3YL1, SIM2, SKAP2, SLC16A1, SLC17A5, SLC1A1, SLC26A2, SLC2A1, SLC31A1, SLC4A4, SLC7A7, SMC1A, SMYD2, SNAI2,
SNAPC3, SOBP, SOX9, SPINT2, SPOCK1, STEAP1, STK39, SULF1, SULT1C2, SYNJ2BP, SYT1, SYT17, TAGLN2, TARBP1, TBC1D4, TBC1D8B, TCAF1, TCEAL4, TCEAL9, TCF4, TCN1, TFF1, TIMM9, TJP2, TLR4,
TMC5, TMPRSS2, TMPRSS4, TMSB15A, TOMM20, TOP2A, TOX3, TRAF5, TRAPPC2, TRAPPC3, TRIB1, TRIB2, TRIM2, TSPAN6, TSPAN8, VCAM1, WNT5A, WSB2, XPO7, ZNF274, ZNF32, ZNF91

Down-regulated or lower (247):
ABCB1, ACAT1, ACKR1, ACKR3, ACSL1, ACSL4, ADA2, ADAMTS1, ADCY7, ADGRA3, ADGRG6, ADH1B, ADIPOQ, AHNAK2, AMOTL2, ANGPTL2, ANKRD11, AOX1, APOB, AQP1, ARHGAP29, ARHGEF40, ASNS, ASPH, ATF3,
AXL, BHMT2, BIN1, BLVRB, C1QB, C2CD2, CALCA, CALR, CASP10, CASP2, CAV1, CCDC92, CCL20, CCN1, CCN2, CD163, CD55, CD93, CDH6, CDKN1C, CELF2, CEP170, CFB, CFD, CHAC1,
CIT, CITED2, CLDN1, CLEC3B, CLU, COL14A1, COL18A1, COQ2, CPB1, CRABP2, CREB3L2, CRHBP, CRP, CTSG, CXCL1, CXCL12, CYC1, CYP2A6, CYP4B1, DACH1, DBN1, DCHS1, DDX3Y, DEFB1, DHCR24,
DHCR7, ECHDC3, EEF1A2, EEF1D, EFNA1, EIF1AY, ELF1, ELOVL5, ENPEP, EPB41L3, ESR1, F3, F9, FADS1, FASN, FBLN1, FBN2, FBXL12, FGA, FGB, FGG, FSTL1, G6PD, GAL, GNAS,
GNG11, GPX3, GRIA2, GSTA1, HAL, HBB, HBD, HHEX, HNRNPH1, HOXD1, HSPB8, IFIT2, IFITM1, IFITM2, IFITM3, IL6R, IMPA2, INHBE, INPP5A, INSR, IRAK1, IRX5, ITPRID2, JUND, KDM5D,
KDR, KIAA0930, KLHL21, L1CAM, LAPTM4B, LBP, LEPR, LPIN1, LPL, LRRFIP1, LSM5, LSS, LYVE1, MAGEA3, MAMLD1, MAN2A1, MCAM, MGLL, MT1E, MT1F, MT1G, MT1H, MT1HL1, MT1X, MT2A,
MXRA5, MYC, NHERF1, NID1, NLGN4Y, NPC1, NPTX2, NR3C1, NSG1, NYNRIN, OLFML2A, OLFML3, OSR2, P2RX1, PABPC4, PCCB, PDZD8, PDZK1IP1, PELI1, PFKFB3, PGC, PLAC8, PLAGL2, PLIN1, PLK2,
PLTP, PPP2R3A, PRDX2, PROCR, PRPF8, PTP4A3, PUF60, QPRT, RAB1B, RAF1, RAI2, RAPGEF2, RARA, RBPMS, REG1A, REG1B, REPIN1, RND3, RPS4Y1, RPS6KA2, RRP12, RTN2, SAA4, SCD, SCGB1D2,
SCRIB, SDC3, SELENBP1, SELENOP, SEMA3A, SEMA3F, SERPINB2, SERPINB7, SERPING1, SIAH2, SIK1, SLC19A2, SLC29A1, SLC30A1, SLC39A4, SLC43A3, SLC75A1, SPON1, SQLE, SQSTM1, SREBF1, SST, SYBU, TARDBP, TFPI,
TFPI2, TGFB1I1, TK1, TOP2B, TRIM28, TSC22D2, TTC39A, TYRP1, UBP1, UBR4, UCP2, UGT2B17, UGT2B28, USP9Y, VAMP5, VTCN1, YES1, YTHDF2, YWHAE, ZBTB18, ZNF217, ZZEF1
